Organism: Homo sapiens
Source: Enrichr library RNAseq Automatic GEO Signatures Human
Set type: genes differentially expressed between conditions of a GEO RNA-seq study

Up-regulated or higher (250):
DCAF4L2, YPEL5, EPB41L1, MAP1A, SAGE1, PLCG2, CMTR1, RPLP0, ZNF548, MLLT6, FOLR1, SMUG1, C1orf74, XRCC2, CD24, CTSF, TMCO6, FAM111B, C2orf68, CCDC121, ITGA2B, SPC24, HAUS5, TRANK1, SNRNP27,
RNASEH2A, IGFL2, C19orf33, RPL10, PYROXD2, FOXO4, HDAC6, TP53I11, TMEM230, C17orf58, SEMA6D, RRAS, PPDPF, CEMIP2, NATD1, RPS12, SLC66A3, KLHL24, IQGAP3, TIMP3, ACVR2B, AHNAK, RBM15B, KLHL22, ASF1B,
LRRC20, EME1, HBP1, CYBRD1, FAM120AOS, BMP8B, TRIM45, MBOAT1, VPS4B, ERI2, GRAMD2A, PDGFRB, MMUT, COX20, KLF11, TK1, PMVK, NDRG1, RTL10, NR1D2, ADGRA2, PPOX, RAD51, GPR176, OLFML2A,
ALDH1A3, MB, PDZD11, SH3BGRL, RHEBL1, CYP2S1, NKIRAS2, SDC2, CLIP2, RPL31, TCTA, TINCR, TCAF1, FANCD2, RDH10, CBX7, RUSC2, PITPNM3, RTKN2, MYO15B, HIP1, RASSF1, TCAM1P, TUBA1A, DNAJC22,
ZNF488, CCDC14, ERFE, MARCKS, AP000769.1, HSD3B7, RNF5, RP11-315D16.2, LYPD6, LAMB3, ABCA5, IL17RB, CFL2, PIM1, BTN3A1, TRIM56, PLCD3, HYAL1, BMF, SELENOP, RPL26, DLX3, CTSV, NRM, ANKRD33B,
DNASE1L1, SLC12A3, DAPK2, MATN2, NBR1, ZNF185, CCDC127, WBP1, CALCOCO1, SERINC3, SYNE2, RPS20, HMGN2, BTN3A2, AHNAK2, COMMD6, PLXNA2, PDE3A, VWA7, IDH2, ECM1, PAN2, TIMELESS, PCLAF, DCTN4,
C2CD5, TRNAU1AP, RPL13A, CRYAB, COA3, MIMS2, PRG4, SAMD9L, EIF3H, HSD17B8, PARP10, IFT70A, COL4A4, CARHSP1, PRIM1, RPS18, RPS27, TMEM256, PGM5, DERL3, TMEM141, MTMR11, GPNMB, SYBU, SLC44A2,
RMI2, RORC, GRK5, MYBL2, APOBEC3B, ABTB1, RPS21, EFHC1, RAP2C, CTDSP2, ADAMTS10, BMP4, CCHCR1, SH3RF1, ACKR3, PLAGL1, TMEM106C, VIT, GAB2, PFKFB3, RECQL5, TXNIP, HMGB2, CCDC28A, CREB3L4,
BRCA1, BTN3A3, RBFOX2, S100A4, IFI6, RRM2, E2F2, KLF10, TOP6BL, TMEM139, FBF1, PLD3, IFT172, GRB7, CRIP1, C8orf33, NES, AC025335.1, C1orf198, EEF1A1, KTN1, MEOX1, DOCK8, PDE4DIP, PSMC3IP,
CD164, KNTC1, CERCAM, FOXE1, NRBP2, LAMB2, S100A10, PCDH7, RHOBTB1, KDELR3, TRIM14, RAB42, C1QL4, ING4, SEPTIN8, RPL12, RPSA, VAMP8, EMP1, RP11-726G1.1, RBMS2, TCF19, CNPPD1, TP53I3, HDAC5

Down-regulated or lower (250):
LUZP1 FKBP1A IGBP1 BUD23 ARHGAP26 PON2 PAPPA MECOM CCT4 TOP2B ABCF1 GMPR2 ENAH YWHAH LRPPRC PPP2R2B ARNT2 SSR1 HNRNPD HTATSF1 MTHFD2 AP2M1 ACSL4 RPF1 GPR50
LIMCH1 RPN2 TSLIG3A GNPTAB NRAS JAK1 NOP2 BACE2 RGS2 IBTK HMGN4 LPP PMEPA1 SKP1 CMC2 MMP12 OSMR ARPP19 BPNT2 NCBP2 IPO4 C1QBP TMEM14C ITPR1 HSP90AA1
BECN1 EAF1 GARS1 YWHAB SCARB1 RAB32 ATP6V1C1 CAST LCLAT1 SLC25A24 HOMER1 GOSR1 MCTP2 GYG2 C5orf22 PTGFRN RP11-548K23.11 TWSG1 GNPNAT1 CNBP DKC1 HSPE1P3 RALB PDE3B PLS3
GNAL EIF4G1 MGAT5B TNS1 P4HA1 SUZ12 CNOT8 MORF4L2 FERMT1 MTX3 PLOD3 UBFD1 TXN LSM10 CCDC25 GPT2 SDAD1 PCNX1 GTPBP4 MPV17L2 GCLM CNPY2 TOMM5 FBXO33 GRAMD1B
UQCRQ SRPRB PNO1 ADA MT-ND1 ZHX1 PPP3R1 ANO2 IWS1 CDK2AP1 MME PDIA3 HSPA5 BZW2 TSPAN13 HYOU1 NOMO1 NUS1 TK2 AGMAT DNAJC11 CREG2 MEST DHX33 TARS1
HSPE1 STRAP ROCK2 GGH LGMN TRAM1 DNAJC10 FKBP4 JKAMP HSP90AB1 CDYL2 PGAM1 PDIA4 NUP58 LIMA1 FGG PIGK PALLD MIPEP NNMT SLC43A3 GNPDA1 REEP5 NPM1 DAG1
EBNA1BP2 ST6GAL1 CDC123 PSMA7 GNS TPM4 PDHX ITGA5 NELFE THUMPD1 SLC16A1 SLC7A11 SRP72 RMC1 ASPH LTV1 UTP20 PTP4A2 CUL4A CKAP4 TOMM34 DAZAP2 SLC25A44 TMEM167A ITGB1
HSP90B1 LDHA IREB2 CCT6A PDE12 KLHL8 TGFBR1 OAZ1 ITGB1BP1 UTP15 ATP6V1B2 SCARB2 XPR1 PPIB WDR1 NOMO2 ESYT2 VBP1 CDK6 CHUK STAU1 NUP50 ARL5B P4HB FNDC3A
QKI ELL2 RASGEF1A UNC13A ANP32A NAA50 PPP1R15B TFAM CNIH1 RPN1 IGF2BP3 SLC9A6 GPAT3 CIAPIN1 GOLM1 SLC30A1 HSD17B12 PSMD10 CWC27 STIM1 SLC35E1 RELA AZIN1 DCAF6 PCGF6
RBPMS2 SRGN SOHLH2 GLRX3 TIPRL IPO7 SLC39A10 DYNLT1 SHLD2 PLOD1 ITGA1 CSNK2A1 RIPK2 KYAT3 PSMA5 MANF TWF1 ANAPC13 RAB23 LDHB PCOLCE2 HYCC1 SLC39A6 CARNMT1 HEXIM1

Set: Integrator Nelf-Mediated Pause Processivity GSE60585 4
Study: GSE60585
